# ethionamide-4593

Organism: Homo sapiens
Source: Harmonizome dataset CMAP Signatures of Differentially Expressed Genes for Small Molecules
Set type: small molecule perturbation
Association: gene-small molecule associations by differential expression of gene following small molecule perturbation
Measurement: gene expression by microarray

Increased expression (99):
PDE4D QTGAL MMP11 KCNS1 PCK1 PRKAR1B FAM174B GK OAZ3 EYA3 MORC1 AFF1 SHOX2 PDE4DIP STK3 THRB C1orf105 BMPR1B IQSEC2 PPIAL4A CHRDL1 ZBTB6 NRP2 VWA5A SYNE1
CNTNAP2 FRMD8 POFUT1 THBS1 KRIT1 ALDOB CREM ARHGEF2 FAM110B ABCB9 WIPF1 GNA15 CGA NOL12 PPP4R3A DHRS12 ASPHD1 TRIL C8A CASP2 PKNOX2 MTA2 SLC16A6 LY86 FCF1
ALOXE3 IGHD ADRA2C PML GAB1 FOSL2 CCDC7 VNN3P MVD CLEC11A RNF6 TPM1 MAP3K13 GNG4 RUNX1 WFDC2 RABGAP1L APOM CAV2 CASP1 GUCY1B1 MUC8 NSD3 MPZ SPHK2
IL36A TMEFF1 MAPK8IP1 RFXAP STC1 RLN1 EPX ITGA4 MECOM PRKCI STOML1 TCL6 FLT1 ABCB6 DOCK5 GK3 CYP3A5 HSPG2 CMKLR2 COL2A1 GNG7 ETV1 TNFSF15 PECAM1

Decreased expression (98):
- PROX1 (prospero homeobox 1)
- LOC257152
- CCT6B (chaperonin containing TCP1 subunit 6B)
- VGF (VGF nerve growth factor inducible)
- PLA2G15 (phospholipase A2 group XV)
- ACADS (acyl-CoA dehydrogenase short chain)
- TSPAN2 (tetraspanin 2)
- CRISPLD2 (cysteine rich secretory protein LCCL domain containing 2)
- FUT1 (fucosyltransferase 1 (H blood group))
- CLSTN3 (calsyntenin 3)
- EFNA3 (ephrin A3)
- EHF (ETS homologous factor)
- CCDC85C (coiled-coil domain containing 85C)
- XRCC3 (X-ray repair cross complementing 3)
- PCYT2 (phosphate cytidylyltransferase 2, ethanolamine)
- RNF126P1 (ring finger protein 126 pseudogene 1)
- GNAZ (G protein subunit alpha z)
- ETNK2 (ethanolamine kinase 2)
- TCTN2 (tectonic family member 2)
- KLK5 (kallikrein related peptidase 5)
- HLA-DMA (major histocompatibility complex, class II, DM alpha)
- FBXL7 (F-box and leucine rich repeat protein 7)
- SCN8A (sodium voltage-gated channel alpha subunit 8)
- CEP112 (centrosomal protein 112)
- CPEB1 (cytoplasmic polyadenylation element binding protein 1)
- SMA4
- SCGB2A2 (secretoglobin family 2A member 2)
- TMEM53 (transmembrane protein 53)
- UAP1L1 (UDP-N-acetylglucosamine pyrophosphorylase 1 like 1)
- IFT70A (intraflagellar transport 70A)
- ZNF778 (zinc finger protein 778)
- H4C1 (H4 clustered histone 1)
- POMT2 (protein O-mannosyltransferase 2)
- DDX51 (DEAD-box helicase 51)
- ATP1A3 (ATPase Na+/K+ transporting subunit alpha 3)
- ARL14 (ARF like GTPase 14)
- LOC100287590
- VN1R1 (vomeronasal 1 receptor 1)
- MEGF8 (multiple EGF like domains 8)
- PID1 (phosphotyrosine interaction domain containing 1)
- RHPN1-AS1 (RHPN1 antisense RNA 1)
- OR7E47P (olfactory receptor family 7 subfamily E member 47 pseudogene)
- VPS33A (VPS33A core subunit of CORVET and HOPS complexes)
- USP27X (ubiquitin specific peptidase 27 X-linked)
- CXCL3 (C-X-C motif chemokine ligand 3)
- PRR14L (proline rich 14 like)
- GTF2A1 (general transcription factor IIA subunit 1)
- ZC3H12A (zinc finger CCCH-type containing 12A)
- EDIL3 (EGF like and discoidin domains 3)
- SPTBN2 (spectrin beta, non-erythrocytic 2)
- ZNF334 (zinc finger protein 334)
- AURKC (aurora kinase C)
- SCML2 (Scm polycomb group protein like 2)
- FCGR2A (Fc gamma receptor IIa)
- PDZD2 (PDZ domain containing 2)
- DHX35 (DEAH-box helicase 35)
- SARS2 (seryl-tRNA synthetase 2, mitochondrial)
- RAB3A (RAB3A, member RAS oncogene family)
- H2AC17 (H2A clustered histone 17)
- ZNF205 (zinc finger protein 205)
- CPNE7 (copine 7)
- SULT1B1 (sulfotransferase family 1B member 1)
- MTMR11 (myotubularin related protein 11)
- TMEM121 (transmembrane protein 121)
- TUBA4B (tubulin alpha 4b)
- FAAP24 (FA core complex associated protein 24)
- TRAF2 (TNF receptor associated factor 2)
- ABCA7 (ATP binding cassette subfamily A member 7)
- USP19 (ubiquitin specific peptidase 19)
- DCLRE1A (DNA cross-link repair 1A)
- HOXC8 (homeobox C8)
- DSPP (dentin sialophosphoprotein)
- MAPK12 (mitogen-activated protein kinase 12)
- MT1M (metallothionein 1M)
- POM121 (POM121 transmembrane nucleoporin)
- TM6SF1 (transmembrane 6 superfamily member 1)
- ALS2CL (ALS2 C-terminal like)
- NOCT (nocturnin)
- ADGRB2 (adhesion G protein-coupled receptor B2)
- FAM53B (family with sequence similarity 53 member B)
- CEP97 (centrosomal protein 97)
- ZNF528 (zinc finger protein 528)
- INCENP (inner centromere protein)
- CDON (cell adhesion associated, oncogene regulated)
- GRAMD1C (GRAM domain containing 1C)
- ASB7 (ankyrin repeat and SOCS box containing 7)
- SCAMP5 (secretory carrier membrane protein 5)
- GPRIN2 (G protein regulated inducer of neurite outgrowth 2)
- TTC23 (tetratricopeptide repeat domain 23)
- HERC6 (HECT and RLD domain containing E3 ubiquitin protein ligase family member 6)
- VEZT (vezatin, adherens junctions transmembrane protein)
- HOXA1 (homeobox A1)
- FBRS (fibrosin)
- ANP32A-IT1 (ANP32A intronic transcript 1)
- CENPO (centromere protein O)
- ZXDC (ZXD family zinc finger C)
- CNTNAP3B (contactin associated protein family member 3B)
- HOXB9 (homeobox B9)
